Mozavaptan_SNU-1
Homo sapiens, Harmonizome dataset Tahoe Therapeutics Tahoe 100M Perturbation Atlas

Mozavaptan perturbation in SNU-1 cell line (Tahoe Therapeutics)

Set type: drug perturbation
Association: gene-drug perturbation associations by differential expression of gene following drug perturbation
Measurement: gene expression by RNA-seq

Increased expression (100):
- PTMA (prothymosin alpha)
- HSP90B1 (heat shock protein 90 beta family member 1)
- TMSB4X (thymosin beta 4 X-linked)
- HSPA5 (heat shock protein family A (Hsp70) member 5)
- RPS3 (ribosomal protein S3)
- RPL35A (ribosomal protein L35a)
- SCD (stearoyl-CoA desaturase)
- HSP90AA1 (heat shock protein 90 alpha family class A member 1)
- ENO1 (enolase 1)
- HSP90AB1 (heat shock protein 90 alpha family class B member 1)
- LDHA (lactate dehydrogenase A)
- RBPJ (recombination signal binding protein for immunoglobulin kappa J region)
- MT2A (metallothionein 2A)
- RPL12 (ribosomal protein L12)
- RPL26 (ribosomal protein L26)
- RPS12 (ribosomal protein S12)
- S100A6 (S100 calcium binding protein A6)
- EEF2 (eukaryotic translation elongation factor 2)
- HSPD1 (heat shock protein family D (Hsp60) member 1)
- ERO1A (endoplasmic reticulum oxidoreductase 1 alpha)
- EZR (ezrin)
- GOLGA4 (golgin A4)
- RPL37A (ribosomal protein L37a)
- RPL34 (ribosomal protein L34)
- RACK1 (receptor for activated C kinase 1)
- RPL13A (ribosomal protein L13a)
- RPS8 (ribosomal protein S8)
- CALR (calreticulin)
- RPL4 (ribosomal protein L4)
- PKM (pyruvate kinase M1/2)
- SRRM2 (serine/arginine repetitive matrix 2)
- RPS19 (ribosomal protein S19)
- GARS1 (glycyl-tRNA synthetase 1)
- SMC3 (structural maintenance of chromosomes 3)
- TAF1D (TATA-box binding protein associated factor, RNA polymerase I subunit D)
- HNRNPA1 (heterogeneous nuclear ribonucleoprotein A1)
- RPL11 (ribosomal protein L11)
- PGK1 (phosphoglycerate kinase 1)
- RPL9 (ribosomal protein L9)
- NAP1L1 (nucleosome assembly protein 1 like 1)
- TXNIP (thioredoxin interacting protein)
- FTL (ferritin light chain)
- RPL36 (ribosomal protein L36)
- HNRNPA2B1 (heterogeneous nuclear ribonucleoprotein A2/B1)
- PPP1R15A (protein phosphatase 1 regulatory subunit 15A)
- YBX1 (Y-box binding protein 1)
- RPS27A (ribosomal protein S27a)
- ZNF292 (zinc finger protein 292)
- TMSB10 (thymosin beta 10)
- CRIM1 (cysteine rich transmembrane BMP regulator 1)
- RPS6 (ribosomal protein S6)
- ECT2 (epithelial cell transforming 2)
- RPL31 (ribosomal protein L31)
- NACA (nascent polypeptide associated complex subunit alpha)
- CANX (calnexin)
- LOC112694756 (uncharaterized LOC112694756)
- RPL18 (ribosomal protein L18)
- ATF4 (activating transcription factor 4)
- EIF1 (eukaryotic translation initiation factor 1)
- TTC3 (tetratricopeptide repeat domain 3)
- COPA (coat protein complex I subunit alpha)
- NPM1 (nucleophosmin 1)
- RPLP0 (ribosomal protein lateral stalk subunit P0)
- RSRC2 (arginine and serine rich coiled-coil 2)
- SEC31A (SEC31 homolog A, COPII component)
- KMT2E (lysine methyltransferase 2E (inactive))
- RPLP1 (ribosomal protein lateral stalk subunit P1)
- TPI1 (triosephosphate isomerase 1)
- SSR1 (signal sequence receptor subunit 1)
- RPL19 (ribosomal protein L19)
- EIF4A1 (eukaryotic translation initiation factor 4A1)
- YWHAE (tyrosine 3-monooxygenase/tryptophan 5-monooxygenase activation protein epsilon)
- RPL7 (ribosomal protein L7)
- ROCK1 (Rho associated coiled-coil containing protein kinase 1)
- HMGB2 (high mobility group box 2)
- RPL17-C18orf32 (RPL17-C18orf32 readthrough)
- GNPDA1 (glucosamine-6-phosphate deaminase 1)
- RPL41 (ribosomal protein L41)
- ARL6IP1 (ARL6 interacting reticulophagy regulator 1)
- TMF1 (TATA element modulatory factor 1)
- PRDX2 (peroxiredoxin 2)
- BNIP3 (BCL2 interacting protein 3)
- KDM3A (lysine demethylase 3A)
- RNF145 (ring finger protein 145)
- TNFRSF10B (TNF receptor superfamily member 10b)
- PNISR (PNN interacting serine and arginine rich protein)
- EIF3H (eukaryotic translation initiation factor 3 subunit H)
- RPS17 (ribosomal protein S17)
- ANP32B (acidic nuclear phosphoprotein 32 family member B)
- AKAP9 (A-kinase anchoring protein 9)
- GNL2 (G protein nucleolar 2)
- EIF4A2 (eukaryotic translation initiation factor 4A2)
- COG6 (component of oligomeric golgi complex 6)
- PPP3CA (protein phosphatase 3 catalytic subunit alpha)
- TOMM20 (translocase of outer mitochondrial membrane 20)
- WDR43 (WD repeat domain 43)
- PHF3 (PHD finger protein 3)
- RPL5 (ribosomal protein L5)
- EIF2S2 (eukaryotic translation initiation factor 2 subunit beta)
- NAMPT (nicotinamide phosphoribosyltransferase)

Decreased expression (100):
PDE4D, AHNAK, B3GALT1, VCL, EGFR, FOXP1, IMMP2L, NBEA, ADAM10, BMP10, GSE1, TTC28, PTPRG, CCND1, GLI3, RBMS3, AGAP1, PARD3, GLI2, FLNB, BMP2K, PYGB, PRUNE2, CUX1, DLG1,
USP34, SDK1, TXNRD1, ZNF438, MTHFD1L, SPIDR, ARL4C, SOX6, ALDH1A2, CACNB4, MYO5C, STAT1, NPAS2, DPYD, PDE4B, ALDH3A2, EML4, SPRY1, EIF4G3, EVI5, CYB5B, TAS2R14, N4BP2L2, DOCK3, MACROD2,
GPHN, ENOX1, SPRY4, MYCBP2, EXOC6B, GAPDH, TBC1D5, NF1, FAF1, VPS13B, PAN3, CRPPA, ARID1B, CPED1, ECPAS, MINDY2, SHC1, TSC22D1, SRPK2, CTNNA1, ZMYND8, SMYD3, INPP4B, MAP3K14, BICD1,
PRG2, PKP4, EIF2AK2, DGKH, PRRC2B, TCF7L2, TBC1D22A, GBE1, PDE7B, ZNF609, SCMH1, RABGAP1L, DARS1, XKR6, COMMD10, OSMR, TCF12, ASAP1, RALGAPA1, METTL15, HIBCH, TRIP12, ZMYM4, FER, LDLRAD3
